Mouse skeletal muscle precursor 12 months vs 24 months GDS4892 aging:9
Mus musculus, Enrichr library Aging Perturbations from GEO

Study: GDS4892
Set type: genes differentially expressed between older and younger samples
Resource: http://www.ncbi.nlm.nih.gov/geo/

Up-regulated or higher (376):
1200015M12Rik, 2410004B18Rik, 3930401B19Rik, 4930526I15Rik, Acadvl, Acta1, Acta2, Actn3, Akr1a1, Aldoa, Angptl4, Apex1, Apoe, Arln, Atad3a, Atf1, Atf3, Atp2b1, Atp5f1a, Atp5f1b, Atp5f1c, Atp5f1d, Atp5f1e, Atp5mc3, Atp5mf,
Atp5mk, Atp5pd, Atp5pf, Atp5po, Atp6v1f, B2m, Bms1, Bud31, C1qbp, C1s1, C3, C4b, Cav1, Ccl21a, Ccn1, Ccn2, Cct2, Cct4, Cct5, Cct6a, Cct7, Cd9, Cdipt, Cdkn1c, Cfdp1,
Chchd1, Chchd10, Chmp2a, Chrac1, Ckm, Cndp2, Cnpy4, Col3a1, Comp, Cops8, Cox5a, Cox5b, Cox6b1, Cox6c, Cox7a2, Cpsf1, Cst3, Cstb, Ctu2, Cyc1, Dcaf13, Dpep1, Dvl1, E430024C06RIK, Eef1b2,
Egr3, Eif3d, Eif3e, Eif3g, Eif4a3, Eif6, Elob, Elp5, Emc3, Emd, Eno1b, Eno3, Eprs1, Esd, Fap, Fau, Fcf1, Fcgrt, Fgl2, Fh1, Fmod, Ftl1, Gadd45g, Gar1, Gars1,
Gcsh, Cycs, Gm10268, Gm10269, Gm11847, Gm12508, Gm16409, GM19558, Gm19579, GM20253, GM3601, Gm5526, Gm9790, Gnl2, Gnl3, Gpi1, Gpx4, Grwd1, Gsn, Gstp1, Gtf2f1, H1f2, H2-T23, Hacd1, Hadh,
Hars1, Hax1, Hba-a2, Hbb-b1, Hint1, Hk2, Hmgn1, Hnrnpa2b1, Hnrnpf, Hprt1, Hspa5, Hspa9, Hspd1, Hspe1, Icam1, Ifi205, Igf2bp2, Iigp1, Il33, Il6, Inmt, Itgbl1, Itih5, Itm2a, Itm2c,
Lamp1, Ldha, Lgals1, Lgals3, Lmna, LOC100044627, LOC100045848, LOC100045866, LOC100048552, LOC100504949, Lsm3, Ly6a, Ly6c1, Lyz1, Lyz2, Magoh, Mak16, Mb, Mdh2, Mgp, Micos10, Mmadhc, Mmp3, Mndal, Morf4l1-ps1,
Mrpl20, Mrps18c, Mrps24, Mrps7, Mt1, Mvp, Myl1, Myl6, Mylpf, Naca, Nars1, Naxd, Ndufa1, Ndufa12, Ndufa13, Ndufa2, Ndufa5, Ndufb10, Ndufb3, Ndufb6, Ndufc2, Ndufs3, Ndufs6, Ndufs7, Ndufv1,
Ndufv2, Ngdn, Nhp2, Nifk, Nip7, Nme1, Nme2, Nnmt, Noct, Nop10, Npm1, Nr4a3, Nrep, Nup62, Oaz1-ps, Pabpn1, Pam16, Park7, Pcbp1, Pebp1, Pgd, Pgk1, Phf5a, Pkig, Plin2,
Polr2c, Polr2l, Popdc3, Postn, Ppa1, Ppan, Ppia, Ppib, Ppic, Ppid, Ppp1ca, Prnp, Procr, Psenen, Psma2, Psma3, Psma5, Psma6, Psmb3, Psmb4, Psmb5, Psmb6, Psmc2, Psmc4, Psmd12,
Psmd14, Psmd6, Ptgs2, Pvalb, Rack1, Ran, Ranbp1, Rarres2, Rbm8a, Rcn3, Rell1, Rheb, Rnaset2a, Rnf217, Romo1, Rpa1, Rpl11, Rpl12, Rpl14, Rpl14-ps1, Rpl17-ps10, Rpl18, Rpl23, Rpl24, Rpl27,
Rpl27a, Rpl31, Rpl32, Rpl34, Rpl35, Rpl35a, Rpl36, Rpl36al, Rpl37a, Rpl38, Rpl39, Rpl41, Rpl6, Rpl8, Rplp0, Rplp1, Rplp2, Rpn1, Rps10, Rps11, Rps14, Rps15, Rps16-ps2, Rps18-ps6, Rps24,
Rps25, Rps29, Rps6-ps4, Rps7, Rps9, Rrad, Rragc, Rrp15, S100a16, S100a4, S100a6, S100a8, Sap18b, Sar1b, Saraf, Sdf2, Sdhb, Sem1, Serp1, Serpine1, Shisa5, Slc25a4, Slc25a5, Slc3a2, Slirp,
Snhg6, Snrpd2, Snrpe, Snrpg, Sparcl1, Srm, Srp14, Srp19, Srrm2, Srxn1, Sub1, Supt5, Tac1, Tagln, Taldo1, Tars1, Tceal9, Tcp1, Tgfbi, Tgm2, Timm10, Timm17a, Timm23, Timp1, Tma7,
Tmed9, Tmem126a, Tmsb4x, Tnfaip2, Tnfrsf12a, Tnmd, Tnnc2, Tnnt3, Tpm1, Tsc22d1, U2af1, Ubxn1, Uqcr11, Uqcrb, Uqcrc1, Uqcrc2, Uqcrfs1, Vbp1, Vdac2, Vdac3, Vim, Vps37c, Vti1b, Wdr3, Wdr74,
Yars1

Down-regulated or lower (224):
1110006E14RIK 2700079J08Rik Abca8a Ackr3 Acot10 Acot9 Actb Actg1 Actn4 Adamts1 AI256396 Anxa1 Arid5b Asb5 Atp6v0c BC094435 Bex1 Bgn Bhlhe40 Birc3 Bmp4 Brd2 Btg1 Calm2 Calr
Card10 Ccdc3 Ccng2 Ccnl1 Ccnyl1 Cd164 Cd44 Cebpd Chad Chodl Chrdl2 Clic4 Clu Cnn3 Col1a1 Col1a2 Cox7a2l Crispld2 Crlf1 Cxcl2 Cxcl3 Cxcl5 Dcn Ddx17 Ddx3x
Ddx5 Dek Dhx15 Dnajb9 Dusp1 Eef1a1 Egr1 Eif5 Emp1 Erdr1x Ero1a Esr1 F2r Fbxo11 Fhl1 Fndc3b Fos Fosb Frmd6 G530011O06Rik Gadd45b Gas1 Gbp2 Gdnf Gfpt2
Gm10293 Gm13430 GM19420 Gm4076 Gm5805 Gm6788 Gm8225 Gnas Gpx3 H2az1 Helz2 Hexim1 Hipk3 Hmgn2-ps1 Hnrnph1 Hsd11b1 Hsp90aa1 Hspa1a Hspa1b Hspa8 Hspb1 Id2 Ifitm3 Igfbp5 Insig2
Ints6 Irs2 Jmjd1c Jund Kdm6b Klf4 Klf9 LOC100503721 Lrrc58 Mafk Malat1 Map1lc3b Mcl1 Meg3 Megf10 Mfge8 Mid1 Mmp2 Morf4l2 Mt2 Myadm Myd88 Mylip Ndfip1 Ndufb11
Nfix Nfkbia Nfkbiz Nherf1 Nr4a1 Sf1 Oat Oaz1 Odc1 Olfml3 Osmr P4hb Pabpc1 Pacsin2 Pde4b Pdlim4 Plat Plcl2 Pnp Pnrc1 Ppp1r15a Ppp4r2 Prelp Prg4 Ptpn2
Pxdc1 Rab5a Rab6a Rap1b Rbms3 Rela Rhob Rhoj Rhoq Ripk1 Rpl10a Rpl13a Rpl18a Rpl19 Rpl23a Rpl26 Rpl3 Rpl31-ps12 Rpl4 Rpl7a Rps2 Rps23 Rps26 Rps27rt Rps3a1
Rps4x Rtn4 S100a11 S1pr3 Sash1 Scpep1 Sdc4 Serpina3n Serping1 Sgk1 Slc10a6 Slc15a2 Slc38a2 Slc39a14 Slc43a3 Snhg8 Socs3 Sp1 Spry1 Sptan1 Srsf6 Stt3b Sulf1 Sytl2 Tcl1b3
Tcp11l2 Tfpi2 Tgfbr3 Thbs4 Tiparp Tmem51 Tnip1 Top1 Tpt1 Trib1 Trim28 Trip10 Tuba1b Ubb-ps Ubc Usp54 Wnk1 Wsb1 Ythdc1 Zbtb16 Zbtb20 Zfp36l1 Zfp503 Zswim6
